DUS4L
Homo sapiens, CM4AI KOLF21J CRISPRi Gene Perturbation Atlas, Harmonizome

Up-regulated genes (215):
ACLY, ALLC, ALPG, AMER3, ANKRD30A, ANKRD33, ARF4, ARHGEF38, ARL4A, ASTL, BACH2, BLNK, BMP3, C11orf91, C22orf31, C2orf80, C5, CALHM3, CCDC122, CCDC186, CD300A, CDHR4, CDS1, CEACAM16, CEP295NL,
CES5A, CFAP276, CFAP77, CFI, CHRM4, CHRNA6, CIMAP1B, CIMIP4, CIMIP6, CLDN16, CNGB1, CNTROB, COXFA4L2, CRACR2A, CTAGE9, DDR2, DERPC, DGUOK, DNASE1L3, DRC5, DUOXA1, EARS2, ELAVL4, ENTPD7, ERMAP,
EVC2, EVPL, FABP9, FADS6, FAM237A, FAM241A, FAM3D, FAM81B, FAM90A12, FGF21, FOLR1, FOLR2, FRK, GCOM1, GFRAL, GGT5, GIMAP4, GJA5, GPR12, GPR22, GPR25, GPR87, GRB7, GRIN1, GRXCR1,
GSC2, HAPLN2, HCRT, HNRNPA3, HRCT1, HRG, HSD17B13, HSD17B7, HSPA12A, HUS1B, IFIT1B, IFNL4, IFT57, IGF2R, IL17REL, IL2RG, KCNJ4, KCTD4, KLK15, KLK3, KRT34, LAPTM5, LDHC, LGALS13, LIX1,
LOC124906010, LRRC14B, LRRC4C, LSP1, LY6G6C, LYZ, MARS1, MAS1, MCM3AP, MOS, MOV10L1, MS4A4E, MS4A8, MYOM3, NDRG1, NEU4, NMUR2, NPFFR1, NWD1, OIT3, OR13G1, OR2J2, OR2L2, OR3A3, OXER1,
PARP15, PATE1, PAX7, PCDHA7, PCDHAC2, PCDHGA4, PCGF2, PDE7B, PLD3, PMIS2, POLL, PRR18, PRSS38, PRSS57, PTCD3, PTPN11, PTPN23, RAB7B, RAET1E, RARB, RD3, REELD1, RFX6, RGS11, RPAP1,
S100B, SBK3, SCG2, SDHAF1, SDR16C5, SELL, SERPINB11, SERTM2, SFTPD, SGPP2, SKOR2, SLAIN1, SLC10A5, SLC18A1, SLC22A10, SLC22A14, SLC34A2, SLC66A1, SLC6A20, SLITRK1, SNX20, SNX6, SP6, SPAM1, SPATA4,
SPDYE4, SRM, SRMS, SRP72, STOML1, STRADB, STX4, STYXL2, SULT2A1, SULT6B1, TAS2R60, TCN1, TCN2, TEX50, TLR1, TLR9, TMEM151A, TMEM156, TMPRSS6, TPBG, TPH1, TPRX1, TRAPPC9, TRIM31, TRPC7,
UGT2B15, VCX3B, VDAC3, VMAC, VMO1, WT1, XCR1, ZBTB22, ZIC4, ZNF205, ZNF385D, ZNF593OS, ZNF831, ZNHIT6, ZPLD1
